# Genes Changed Upon DOC Treatment In HdhQ111 Striatal Cells GSE98739

Organism: Homo sapiens
Source: Enrichr library HDSigDB Human 2021
Set type: gene signatures collected for Huntington's disease research
Resource: https://www.hdinhd.org/

Genes (619):
ABCA1, ABCA8, ABCG1, ACACB, ACAD10, ACAT2, ACTA2, ACTG1, ACVR1B, ADAM8, ADAMTS1, ADGRE2, ADGRE5, ADGRG1, ADGRG6, ADGRL2, ADM, ADSS1, AFF3, AFG2A, AGAP2, AGBL5, AGO4, AGTR2, AHR,
AJM1, AKR1B1, ALCAM, ALDH1L2, ALG5, AMOT, ANGPT1, ANGPTL4, ANKH, ANKRD24, ANO1, ANXA5, AOPEP, AP1G2, APC2, APEX1, APLN, APLP1, APOD, AQP1, ARC, ARHGAP18, ARHGAP27, ARHGAP28, ARID5A,
ARRDC1, ARRDC4, ASAH2, ASNS, ASPN, ASRGL1, ASS1, ATF3, ATF5, ATP1B1, ATP2A3, ATP2B4, AURKA, AXIN2, B3GNT9, BCL3, BDNF, BID, BTG1, BUD31, C1QTNF3, C3, C4BPA, CACNB2, CALR,
CAMK2A, CAMTA2, CAPN5, CAV1, CAVIN4, CBX7, CCAR1, CCDC136, CCDC82, CCDC9B, CCL15, CCL2, CCL23, CCL7, CCN2, CCN3, CCN5, CCNB1, CCND1, CCNI, CD34, CD44, CD74, CDC20, CDC42EP3,
CDH11, CDH17, CDK18, CDK7, CDSN, CEBPD, CEMIP, CENPL, CENPQ, CEP131, CEP170B, CES1, CES1P1, CFAP300, CGN, CHD5, CHST7, CLDN19, CMPK2, CMTR2, CNKSR1, CNNM1, COL11A1, COL12A1, COL3A1,
COL6A2, COL8A1, COLEC12, COQ10B, CORO6, CP, CPLANE1, CRYAB, CXCL1, CXCL10, CXCL12, CXCL2, CXCL3, CYCS, CYP26B1, CYP46A1, CYP51A1, DAB2, DAGLA, DAP, DBI, DCLK2, DCN, DEPDC1, DHCR24,
DHRS3, DHRS9, DIP2A, DKC1, DLG3, DLG4, DMXL2, DNAJA1, DNAJB9, DNAJC25, DNAJC25-GNG10, DNMT3A, DOCK6, DPP7, DPT, DTX3, DUSP6, DYSF, ECT2, EDIL3, EFNA5, EFNB2, EGR1, EGR2, EGR3,
EIF1AX, EIF1AY, ELOVL6, EMP1, ENPEP, ENPP2, ENPP5, ENY2, EPS8, ERBB3, EREG, ETV4, ETV5, EXOC6, FABP5, FABP5P3, FAM131A, FAM161A, FAM180A, FAM234B, FASTKD5, FBLIM1, FBLN5, FBN2, FDFT1,
FDPS, FEN1, FGF18, FGF7, FHL2, FIGNL2, FIRRE, FJX1, FKBP7, FLNC, FLRT2, FLT4, FMOD, FOS, FOSL1, FST, FZD1, GAB2, GAB4, GABBR1, GALNT15, GAS2, GASK1B, GBP4, GBP7,
GCNT4, GEM, GLT8D2, GMPPB, GNL3, GOLGA4, GOLT1B, GPC3, GPC4, GPC6, GPER1, GPR162, GPX1, GRAMD1A, GRAMD1B, H1-2, H2BC10, H2BC11, H2BC21, H2BC4, H2BC5, H2BC6, H2BC7, H2BC8, H3-3A,
H3-5, HAS2, HBEGF, HDAC11, HECTD4, HEG1, HES1, HIVEP1, HK2, HLA-DMA, HLF, HMCN1, HMGA1, HMGA2, HMGB1, HMGCR, HMGCS1, HNRNPDL, HOPX, HOXC13, HS6ST2, HSD17B12, HSD17B7, HSD17B8, HSPA1A,
HSPA1B, HSPH1, ID2, IDH1, IDUA, IER2, IER3, IFI27, IFI27L1, IFI27L2, IFI44, IFIT1, IFIT1B, IFIT2, IFIT3, IFNLR1, IFRD1, IFT172, IGDCC4, IGFBP7, IKBKE, IL1RN, IL33R, INSIG1, IRGM,
IRS1, ISG15, ISM1, ITGA10, ITGA3, ITGA6, ITGB3, ITGBL1, ITPR2, JAK3, JUNB, KCNJ2, KCNQ1OT1, KDSR, KIAA1614, KIF20A, KIF21A, KIF21B, KIF23, KIF2C, KIFC2, KLC2, KLF10, KLHL17, KPNA2,
LAMA5, LAPTM4B, LBH, LDB3, LETMD1, LIPG, LMCD1, LMF1, LMTK1, LPAR4, LPP, LRRC61, LSS, LURAP1L, MAN1A1, MAN2C1, MAPK8IP3, MARCKS, MERTK, MEST, MGP, MIB2, MME, MOCOS, MOGAT2,
MPHOSPH10, MRGPRF, MRPS6, MSMO1, MT1X, MT2A, MTAP, MVD, MVK, MX1, MX2, MYCBP2, MYH14, MYL9, MYO7A, NACAD, NADK2, NDNF, NEAT1, NEIL1, NETO2, NEXN, NF1, NFKBIZ, NHSL2,
NID1, NIN, NIP7, NIPAL1, NOL8, NOTCH3, NOTCH4, NOTUM, NRBP2, NRG1, NRP2, NSDHL, NTN1, NTN4, NUP210, NUPR1, NYAP1, OAS3, OASL, OGN, OGT, OMD, OSR2, P3H2, PABPC1,
PABPC3, PABPC4, PACS1, PAMR1, PAN2, PARP9, PARVB, PCDH18, PCK2, PCOLCE, PCOLCE2, PDE1A, PDE5A, PDGFRL, PDP1, PEG10, PER3, PGAP6, PHYH, PIEZO2, PIK3CD, PIMREG, PITPNM1, PITPNM2, PKD1,
PKN1, PKN3, PKP3, PLAT, PLD1, PLEKHG4, PLEKHN1, PLK1, PLP2, PLPPR2, PLS1, PLSCR1, PLXND1, PMM1, PNO1, PNPT1, POLR2L, POU6F1, PPBP, PPL, PPM1E, PPM1J, PPP1R26, PPP6R2, PRG4,
PRIMPOL, PRKG2, PRL, PRPF40B, PRRX1, PRRX2, PRSS35, PRUNE2, PTGS2, PTN, PTPRD, PTX3, PXYLP1, PYCR1, R3HDM2, RAB32, RAB5A, RAB6B, RAB7B, RAB9A, RANBP3L, RASA4, RASA4B, RASL12, RASSF2,
RBPJ, RDH10, RDH11, RFTN2, RGL3, RND3, RNF207, ROPN1L, RPH3AL, RPL36, RRS1, RTP4, S100A10, S100A4, SAMD14, SAMD9L, SAP18, SAT1, SBF2, SC5D, SCUBE3, SDC2, SDC4, SELENOS, SEMA3B,
SEMA3C, SEMA3E, SEMA4D, SEMA4F, SEMA4G, SESN1, SFI1, SFMBT2, SFRP2, SGK1, SH3KBP1, SH3TC1, SHMT1, SLC10A3, SLC12A5, SLC1A2, SLC1A3, SLC20A1, SLC22A23, SLC25A30, SLC38A4, SLC4A3, SLC5A3, SLC68A1, SLC9A5,
SLCO1A2, SLCO3A1, SLIT1, SLIT2, SMIM1, SMOC2, SNHG11, SNHG7, SOD3, SORD, SORL1, SOX9, SPACA6, SPEG, SPON2, SPP1, SPRR1A, SPRR1B, SPRY1, SQLE, SQOR, SRPX2, ST3GAL6, STAC2, STBD1,
STEAP1, STEAP1B, STRBP, SVEP1, SVIL, SYBU, SYNGAP1, SYNGR1, SYTL1, TBC1D16, TCEAL8, TGFB1I1, TGM2, THBS1, THBS3, TLCD1, TLR2, TM4SF1, TM7SF2, TMCC2, TMED5, TMEM106C, TMEM245, TMEM25, TMEM8B,
TMEM97, TMIE, TNC, TNFAIP6, TNFRSF12A, TNFRSF19, TRIB2, TRIB3, TRIM7, TSPAN6, TSR1, TTC12, TXNIP, TXNRD2, UCKL1, UFM1, UGT1A6, ULK2, UNC5C, USP18, USP41P, VAMP1, VAMP2, VEGFA, VEGFD,
VGLL3, VILL, VLDLR, VPS13A, VPS13C, VSIR, XDH, XIST, ZBTB18, ZBTB37, ZBTB4, ZC3H6, ZDHHC1, ZFR2, ZNF185, ZNF329, ZNF358, ZNF414, ZNF496

Study: GSE98739
